Organism: Homo sapiens
Source: Enrichr library L1000 Kinase and GPCR Perturbations
Set type: genes differentially expressed after knockdown, knockout, mutation or overexpression of the named gene
Resource: https://clue.io/

Up-regulated or higher (300):
ABCC5, ABCG5, ACE2, ACOX2, ADAMTS2, AKIRIN1, ALDH1L1, ALG3, ANGEL1, ANKRD26, ANP32B, AOAH, APOBEC3C, APOC4, ARF6, ARHGAP15, ASB1, ASH1L, ATF7, ATG10, ATG3, ATP12A, ATP2B3, ATP6V0E1, ATP6V1G1,
BAMBI, BAZ2B, BCKDHA, BEST2, BICRAL, BIN3-IT1, BRF1, C22orf46P, CALML5, CBR3, CBX2, CCDC7, CCPG1, CD209, CDC50A, CDK2, CDK4, CDK5, CDKL2, CDX1, CEACAM5, CHP2, CHRNA4, CIRSR, CLCA4,
CLCN2, CLEC1A, CLOCK, CLP1, CMC2, CNNM2, CNOT4, CNOT9, COL11A2, COL16A1, COL21A1, COL2A1, CPQ, CRTC3, CSNK2A1, CTF1, CXCR3, CXCR6, DDA1, DDX28, DKFZP434A062, DMWD, DNAJC16, DPF1, DRD4,
DTNB, DUSP9, EAPP, EBAG9, EBNA1BP2, EFCAB6, EIF1, EIF3H, EIF4E, EIF4EBP1, EN2, EPM2A, ERG, EYA3, F10, FAF2, FBRS, FGF16, FIP1L1, FOXB1, FOXD3, FSTL4, FXN, GABARAPL3, GMPR2,
GNG10, GNL2, GPR27, GPRASP3, GRB10, GREB1L, GRIN1, GZMM, H1-2, H1-5, H2AC15, H2BC13, H2BC14, H2BC3, H3-4, H4C13, H4C5, HCG26, HDHD3, HEXIM1, HHAT, HLA-DRB6, HLF, HNRNPC, HNRNPU,
HOXA10, HOXC5, IARS2, IBSP, IFI44, IFNA10, IGH, IGHG1, IKZF1, IL10, IMPG2, INSL3, IRF1, ITGAM, JAK3, KCNC3, KCNH2, KCNIP1, KCNN1, KIF5C, KIN, KLF12, KLHL11, KLHL21, KRR1,
KRT38, LFNG, LIME1, LLGL1, LSM6, MAD2L1BP, MAGEC3, MAP2K2, MAP2K5, MAPK4, MAPKAPK5-AS1, MAPRE2, MCAT, MED27, MEOX1, MGMT, MIA2, MKKS, MNAT1, MOCS3, MSC, MTFR1, MUC3B, MYCN, MYH14,
NACA, NGRN, NHEJ1, NMUR1, NRIP2, NTRK3, NUP160, NXPE4, ONECUT2, OR10H1, OR7C1, OSGIN1, P2RX6, P2RY4, PAPPA2, PARL, PAX7, PAX8, PBX2, PCDH1, PCDHA10, PCDHB3, PCYT1B, PDCD1, PDCD4,
PDE3A, PDE6D, PDE7B, PDHX, PECAM1, PES1, PFKFB4, PIEZO2, PIGK, PIGQ, PILRB, PKLR, PLD2, PPFIA2, PRB4, PRDM1, PRDM2, PROC, PSMB1, PSMB10, PSMB5, PSPN, PTGDS, PTPN9, QSER1,
RALGAPB, RALGDS, RALGPS1, RASGRF1, RBM4, REEP2, RER1, RGR, RGS10, RNGTT, RPP38, SAFB, SCGB1D1, SCNN1B, SEC14L1, SECTM1, SEMA4G, SERINC3, SETD1A, SETD1B, SH2D3C, SHC3, SLC25A42, SLC2A9, SLC35E2A,
SLC38A3, SLC66A1, SLC6A13, SLC6A15, SMAP1, SNRNP200, SP110, SPOUT1, STAG2, STAMBP, SULT1B1, SUMO4, TAOK2, TBC1D29P, TBX10, TESK2, TESMIN, TIAM1, TLR8, TMEM214, TMEM97, TNFSF14, TNRC6B, TOP1, TRA2A,
TRAF3, TRPC2, TRPM2, TRPM6, TSPAN9, UBOX5, UBQLN2, ULBP1, UPF1, USP6, VCPIP1, WASHC4, WBP4, WNT6, WWP2, YIPF3, YWHAB, ZCCHC14, ZCCHC2, ZMYM5, ZNF133, ZNF14, ZNF571, ZSCAN32, ZSWIM1

Down-regulated or lower (300):
ABCC8, SSX3, EEA1, MAGT1, CENPM, FRMD1, SEC24B, INSIG2, CADPS, CAPN9, TRO, AAMDC, HCK, PTPA, LRRC37A4P, EDN2, NDUFS8, TCEAL4, RNF216, ADD2, NTN1, GRIP1, HSD17B14, RHBDD3, IL10RB,
ANKRD2, HEXA-AS1, NMRK2, RPS2, CSDC2, SDHD, GTF3A, RIC3, VEZT, HOXD12, CIZ1, CYP39A1, ULK4, GPR31, ENO3, PTPRU, TNFRSF10D, PRDM4, ARHGAP44, KCTD17, GNAI1, CRLF3, HEPH, KRT37, RUNX1T1,
KCNK10, TRIM3, CEP41, BANF1, PRDM11, MIR9-1HG, GATA2, KIAA0087, FAT4, SPATA6L, TNR, PCBP1, SULT2A1, CDCP1, OVGP1, LRRC40, CPLANE1, CFTR, TAF10, EIF3M, CDC20, PSG11, PRSS53, MIP, IL36G,
LILRP2, SLC25A22, RBM34, ABCB4, DHDDS, ZNF286A, LOC155060, CMC4, NFRKB, TRMT61A, GPR25, ERCC6L, TRMT1, BAG6, A4GNT, NUP107, SRRD, EGR1, SCAF11, LMNB1, TGFB1I1, ACOT11, RGS14, EIF5A2, RIPK2,
CAB39L, RIMS3, NYX, TMEM50A, BCL2L13, RNH1, IFNA2, SSX1, NRXN1, SEC23B, CDC27, WSB1, UNC93A, KLHL22, RBM4B, DHRS7, PAK2, TMEM156, ANP32E, WHR1, SNX29P2, ELK1, GPR176, DTX2P1-UPK3BP1-PMS2P11, SCIN,
RIPOR2, MAZ, SLC2A3, PRORP, C12orf43, CSRP1, MTMR3, MAP4, PPFIA4, MANBA, ZNF770, NUDT11, DCAF1, ABCA6, BBS9, PPP1R37, FEN1, TUBGCP2, MCUB, CADM3, SEC22A, ZNF280D, CAPZB, STXBP3, MMP14,
TTLL5, DPYSL2, SERPINB13, MRS2, CAP1, OTOR, SLC4A5, SMIM7, P4HB, GRM8, DUSP3, RAD9A, DLX4, ABHD6, EXD3, GPR132, ZMYM4, SENP5, SHISAL1, SLC25A11, BFSP1, NBEAL2, GDAP2, SIRT3, AGGF1,
EFCC1, SFI1, GTF2A2, NPTXR, EIF1AX, LSM12, TOMM20, PACC1, PADI4, ZBTB18, OR7E19P, PTPRS, TMEM143, CSF1, HRH2, TPST2, ATMIN, ERC2, TBCE, PAX3, GUK1, RIC8B, CINP, ZSCAN26, NMT2,
SREK1IP1, APH1A, EXOC6B, VPS28, SPECC1L, PHF20, HEYL, SUPT3H, CTTN, ZNF202, CCNB1, CD7, SYP, GNL3L, ECHDC3, CHD3, CELSR3, NRL, ACTR1B, OTUD7B, DNMT3L, PSMA1, FOXN3-AS2, CAND2, SNRPD2,
MZB1, HSPBP1, TRNAU1AP, CAV3, RBPJL, RPL27, KCNH1, EZR, MYH15, CNTLN, ACTR5, YAP1, SLC75A1, LZTR1, MCUR1, PPP2R5D, VPS45, RB1, FAABTP, GBX1, GPR32, MAPRE1, KDM6B, BCAP29, PPARD,
ZFYVE9, NCAM2, LPAL2, AASS, EPN3, SMARCD3, TFIP11, RALA, TNNC1, RASSF7, KXD1, DDR1, RECK, CABP1, HBD, POLD3, GNAI3, GNA13, APBB3, SLC9A2, GPBP1L1, CHIA, GPATCH2L, ZDHHC3, GDF11,
TSGA10, CLTC, EDA, CLEC11A, ADRB3, BMP8B, METTL18, ITGAE, ZNF302, TRIM28, P2RX4, AMPD2, NCK2, CAV2, LAMTOR5, NIPAL2, CTDNEP1, DMC1, SUCLG1, ARL1, DENND4B, NSL1, RIT2, WDR70, TMCO1

Gene list: PIM2 knockdown 96h HT29
